# Selinexor _SNU-423

Organism: Homo sapiens
Source: Harmonizome dataset Tahoe Therapeutics Tahoe 100M Perturbation Atlas
Set type: drug perturbation
Association: gene-drug perturbation associations by differential expression of gene following drug perturbation
Measurement: gene expression by RNA-seq

Selinexor perturbation in SNU-423 cell line (Tahoe Therapeutics)

Increased expression (100):
- AKAP12 (A-kinase anchoring protein 12)
- GLIS3 (GLIS family zinc finger 3)
- VCAN (versican)
- COL6A3 (collagen type VI alpha 3 chain)
- PCLO (piccolo presynaptic cytomatrix protein)
- HMGA2 (high mobility group AT-hook 2)
- ITGA2 (integrin subunit alpha 2)
- CDH13 (cadherin 13)
- KCNMA1 (potassium calcium-activated channel subfamily M alpha 1)
- MAGI2 (membrane associated guanylate kinase, WW and PDZ domain containing 2)
- HDAC9 (histone deacetylase 9)
- MYH9 (myosin heavy chain 9)
- IGFBP3 (insulin like growth factor binding protein 3)
- IQCJ-SCHIP1 (IQCJ-SCHIP1 readthrough)
- INPP4B (inositol polyphosphate-4-phosphatase type II B)
- MACF1 (microtubule actin crosslinking factor 1)
- TRIO (trio Rho guanine nucleotide exchange factor)
- EEF1A1 (eukaryotic translation elongation factor 1 alpha 1)
- EIF4G2 (eukaryotic translation initiation factor 4 gamma 2)
- COL5A1 (collagen type V alpha 1 chain)
- THBS2 (thrombospondin 2)
- COL6A1 (collagen type VI alpha 1 chain)
- AHNAK (AHNAK nucleoprotein)
- CTSB (cathepsin B)
- SFRP1 (secreted frizzled related protein 1)
- IMMP2L (inner mitochondrial membrane peptidase subunit 2)
- SYNJ2 (synaptojanin 2)
- STC2 (stanniocalcin 2)
- RND3 (Rho family GTPase 3)
- STC1 (stanniocalcin 1)
- ABCA1 (ATP binding cassette subfamily A member 1)
- ASPH (aspartate beta-hydroxylase)
- CEP112 (centrosomal protein 112)
- IGFN1 (immunoglobulin like and fibronectin type III domain containing 1)
- MICAL2 (microtubule associated monooxygenase, calponin and LIM domain containing 2)
- NFE2L1 (NFE2 like bZIP transcription factor 1)
- FRMPD4 (FERM and PDZ domain containing 4)
- DCBLD2 (discoidin, CUB and LCCL domain containing 2)
- CAVIN1 (caveolae associated protein 1)
- CD44 (CD44 molecule (IN blood group))
- EXT1 (exostosin glycosyltransferase 1)
- ZBTB38 (zinc finger and BTB domain containing 38)
- SAMD3 (sterile alpha motif domain containing 3)
- EXOC4 (exocyst complex component 4)
- HLA-E (major histocompatibility complex, class I, E)
- FRMD4A (FERM domain containing 4A)
- VEGFA (vascular endothelial growth factor A)
- VMP1 (vacuole membrane protein 1)
- AFAP1 (actin filament associated protein 1)
- PALM2AKAP2 (PALM2 and AKAP2 fusion)
- SCGB1D1 (secretoglobin family 1D member 1)
- ZC3H12B (zinc finger CCCH-type containing 12B)
- FBXL7 (F-box and leucine rich repeat protein 7)
- AGAP1 (ArfGAP with GTPase domain, ankyrin repeat and PH domain 1)
- CITED2 (Cbp/p300 interacting transactivator with ED-rich tail 2)
- WDR27 (WD repeat domain 27)
- MLPH (melanophilin)
- RFX3 (regulatory factor X3)
- GREM1 (gremlin 1, DAN family BMP antagonist)
- SMAD3 (SMAD family member 3)
- ARID1B (AT-rich interaction domain 1B)
- PAPPA (pappalysin 1)
- NRP1 (neuropilin 1)
- HERC4 (HECT and RLD domain containing E3 ubiquitin protein ligase 4)
- THSD4 (thrombospondin type 1 domain containing 4)
- ARHGAP22 (Rho GTPase activating protein 22)
- ARHGAP24 (Rho GTPase activating protein 24)
- MSN (moesin)
- PCCA (propionyl-CoA carboxylase subunit alpha)
- DNER (delta/notch like EGF repeat containing)
- SEPTIN9 (septin 9)
- ADAM12 (ADAM metallopeptidase domain 12)
- AFF3 (ALF transcription elongation factor 3)
- CANX (calnexin)
- HSPH1 (heat shock protein family H (Hsp110) member 1)
- TMSB4X (thymosin beta 4 X-linked)
- MMP12 (matrix metallopeptidase 12)
- HSP90B1 (heat shock protein 90 beta family member 1)
- DST (dystonin)
- ANKS1B (ankyrin repeat and sterile alpha motif domain containing 1B)
- TIAM2 (TIAM Rac1 associated GEF 2)
- EGFR (epidermal growth factor receptor)
- GRIN2A (glutamate ionotropic receptor NMDA type subunit 2A)
- COL4A1 (collagen type IV alpha 1 chain)
- RNF150 (ring finger protein 150)
- PSG9 (pregnancy specific beta-1-glycoprotein 9)
- RAI14 (retinoic acid induced 14)
- COL6A2 (collagen type VI alpha 2 chain)
- MAML2 (mastermind like transcriptional coactivator 2)
- NAV1 (neuron navigator 1)
- FRMD6 (FERM domain containing 6)
- PPP1R18 (protein phosphatase 1 regulatory subunit 18)
- CPEB4 (cytoplasmic polyadenylation element binding protein 4)
- CNIH3 (cornichon family AMPA receptor auxiliary protein 3)
- APP (amyloid beta precursor protein)
- SLC13A3 (solute carrier family 13 member 3)
- SLFN5 (schlafen family member 5)
- STARD13 (StAR related lipid transfer domain containing 13)
- SYNE1 (spectrin repeat containing nuclear envelope protein 1)
- ATM (ATM serine/threonine kinase)

Decreased expression (100):
- GAPDH (glyceraldehyde-3-phosphate dehydrogenase)
- MARCKS (myristoylated alanine rich protein kinase C substrate)
- UGCG (UDP-glucose ceramide glucosyltransferase)
- VIM (vimentin)
- SPARC (secreted protein acidic and cysteine rich)
- FTL (ferritin light chain)
- CADM1 (cell adhesion molecule 1)
- SOD2 (superoxide dismutase 2)
- HSP90AB1 (heat shock protein 90 alpha family class B member 1)
- ADM (adrenomedullin)
- ELL2 (elongation factor for RNA polymerase II 2)
- PABPC1 (poly(A) binding protein cytoplasmic 1)
- MT2A (metallothionein 2A)
- IER3 (immediate early response 3)
- TMSB10 (thymosin beta 10)
- NAMPT (nicotinamide phosphoribosyltransferase)
- ZNF292 (zinc finger protein 292)
- UBC (ubiquitin C)
- TOP2A (DNA topoisomerase II alpha)
- RPS6 (ribosomal protein S6)
- PGK1 (phosphoglycerate kinase 1)
- NAP1L1 (nucleosome assembly protein 1 like 1)
- PTMA (prothymosin alpha)
- TPT1 (tumor protein, translationally-controlled 1)
- SERPINE1 (serpin family E member 1)
- NAV2 (neuron navigator 2)
- NUCKS1 (nuclear casein kinase and cyclin dependent kinase substrate 1)
- SPAG9 (sperm associated antigen 9)
- HLA-B (major histocompatibility complex, class I, B)
- RPL23 (ribosomal protein L23)
- RPS12 (ribosomal protein S12)
- GOLGA4 (golgin A4)
- TSC22D2 (TSC22 domain family member 2)
- ZFAND3 (zinc finger AN1-type containing 3)
- ATP13A3 (ATPase 13A3)
- EDIL3 (EGF like and discoidin domains 3)
- WTAP (WT1 associated protein)
- NT5C2 (5'-nucleotidase, cytosolic II)
- HIF1A (hypoxia inducible factor 1 subunit alpha)
- STAT1 (signal transducer and activator of transcription 1)
- RBPJ (recombination signal binding protein for immunoglobulin kappa J region)
- PHIP (PHIP subunit of CUL4-Ring ligase complex)
- QKI (QKI, KH domain containing RNA binding)
- PCBP2 (poly(rC) binding protein 2)
- OGA (O-GlcNAcase)
- ERO1A (endoplasmic reticulum oxidoreductase 1 alpha)
- SETD5 (SET domain containing 5)
- RPS24 (ribosomal protein S24)
- UBA6 (ubiquitin like modifier activating enzyme 6)
- ANXA2 (annexin A2)
- RPS3 (ribosomal protein S3)
- RPS27A (ribosomal protein S27a)
- CENPF (centromere protein F)
- RTN4 (reticulon 4)
- TXNIP (thioredoxin interacting protein)
- EIF4A1 (eukaryotic translation initiation factor 4A1)
- CCNL1 (cyclin L1)
- RB1CC1 (RB1 inducible coiled-coil 1)
- PNRC1 (proline rich nuclear receptor coactivator 1)
- KDM3A (lysine demethylase 3A)
- VCL (vinculin)
- PRRC2C (proline rich coiled-coil 2C)
- WSB1 (WD repeat and SOCS box containing 1)
- RPL35A (ribosomal protein L35a)
- PTBP3 (polypyrimidine tract binding protein 3)
- NPM1 (nucleophosmin 1)
- EIF1 (eukaryotic translation initiation factor 1)
- ZFP36L1 (ZFP36 like 1 zinc finger CCCH-type)
- RACK1 (receptor for activated C kinase 1)
- FLNB (filamin B)
- FNDC3B (fibronectin type III domain containing 3B)
- ENO1 (enolase 1)
- RPS8 (ribosomal protein S8)
- RPLP2 (ribosomal protein lateral stalk subunit P2)
- PNISR (PNN interacting serine and arginine rich protein)
- WDR45B (WD repeat domain 45B)
- DLG1 (discs large MAGUK scaffold protein 1)
- MXI1 (MAX interactor 1, dimerization protein)
- KPNB1 (karyopherin subunit beta 1)
- HELZ (helicase with zinc finger)
- DEK (DEK proto-oncogene)
- RPL9 (ribosomal protein L9)
- RPL12 (ribosomal protein L12)
- NPEPPS (aminopeptidase puromycin sensitive)
- SBF2 (SET binding factor 2)
- RPS23 (ribosomal protein S23)
- KTN1 (kinectin 1)
- B2M (beta-2-microglobulin)
- KMT2E (lysine methyltransferase 2E (inactive))
- RPL11 (ribosomal protein L11)
- RPL37A (ribosomal protein L37a)
- RPS4X (ribosomal protein S4 X-linked)
- PARP14 (poly(ADP-ribose) polymerase family member 14)
- RPLP0 (ribosomal protein lateral stalk subunit P0)
- ANLN (anillin, actin binding protein)
- SLC25A5 (solute carrier family 25 member 5)
- WAC (WW domain containing adaptor with coiled-coil)
- RICTOR (RPTOR independent companion of MTOR complex 2)
- BIRC3 (baculoviral IAP repeat containing 3)
- RBM39 (RNA binding motif protein 39)
